Organism: Homo sapiens
Source: Enrichr library LINCS L1000 Chem Pert Consensus Sigs
Set type: genes differentially expressed after treatment with a drug or compound
Resource: https://maayanlab.cloud/sigcom-lincs/#/Download

Up-regulated or higher (246):
GOT1, LYZ, SNRPE, FAR2, TMEM204, CASQ2, TUBB2A, PLA2G2A, IGFBP2, SERPINA6, CD3E, LRRC17, ITGAE, KHDRBS3, CHEK2, COL6A1, PRKCQ, ANAPC15, MSRB1, RLN1, MNS1, IGFBP5, PSMA6, PDZK1, IPO13,
SLC25A11, SEL1L3, MOXD1, SERPINE2, GATM, LILRA4, TBC1D4, SACS, POLG2, MYOZ2, JAK2, TIPRL, SLC3A1, MMP9, CEMIP, UBE2NL, HOXC6, PAMR1, IDH3A, CYP2E1, GBE1, ENPEP, NAV3, EGLN3, MPC1,
SPRY4, AGT, PSMB10, TMT1A, HOXC10, TOR1A, CILP, TSNAX, CRIPT, ZIC1, AGPAT5, PBLD, CYCS, CCDC86, TMOD1, GNAO1, NREP, FAM13A, GOLT1B, SCRG1, LAMC1, CEP57, SAMHD1, PAK1IP1, TSPAN7,
THBS2, CMC2, FABP1, HSPB6, RAP1GAP2, ADCY1, SLC1A4, CD200, DMAC2L, HOXA5, CLEC11A, NSL1, LTB, PCP4, REEP1, CD27, CAP2, S100B, ZWINT, CD2, IDH2, DNMT1, MYOM1, TES, CLEC10A,
SCGB1D2, CDH2, KIF14, EFHD1, NAT1, LGALS2, COL1A2, PPP1R1A, RRM2, BPHL, MME, GYG1, MMP12, COMMD8, CALML3, EMX2, FCGBP, MOCS2, MSRA, ADAM19, AP1S2, PDCD10, SOX17, HP, TSFM,
CYP3A5, F12, ATP6V1B1, CDKN3, CALB1, QPRT, ENPP2, ALDOB, BCL11A, ITM2C, SDC2, MRPL58, HABP2, DEPTOR, PIPOX, ECI2, MYBPC1, MYL6B, ABCB1, RGS5, SPON1, NID1, MSX1, APOC2, PLAT,
PITPNC1, ITM2A, COL3A1, MFAP3L, HAL, FAM162A, PLCL2, RAD51AP1, DNM1L, RPP40, ADH5, ITGA4, MRPS35, APOBEC3G, DIRAS3, CPM, CXCL14, LGALS8, DES, GREB1, NDUFB5, YEATS4, UCP2, CISH, PDLIM3,
GADD45G, PLA1A, SEC23A, GSTO1, SST, ADAMTS1, GUCY1A1, TXNDC9, KIF1A, STEAP1, PRKACB, TBPL1, PLPPR4, SCGB2A1, NPDC1, ARG1, NPAS3, COL6A2, PLPP1, VDAC3, G0S2, CCL19, CXCL9, WFDC2, NUSAP1,
PTGIS, NUP85, ASRGL1, UGT2B28, ATMIN, PLAAT3, ACAT2, MPPED2, SLC47A1, PCLAF, SKAP2, ST3GAL6, TFPI2, PCK1, EVI2A, IRF8, FLT3, NDUFA9, LPXN, BIN1, OGDHL, SNRPG, GULP1, TYRP1, CNPY3,
NNMT, VCAM1, MGP, DOK5, FGL2, GRB14, RDH11, MATN2, BCHE, ADD3, DEPP1, CHL1, SPON2, FMO1, MAOB, RAMP1, RBP1, BBOX1, SERPINA3, PDZRN3, SERPINF1

Down-regulated or lower (244):
ABL1, ACACA, ACSL1, ADIPOR2, ADIRF, ADO, AGR2, AKR1B1, ALDH3B1, ALDOA, ANOS1, ANXA1, ANXA3, APLP2, APOBEC3A, ARHGEF12, ARL4A, ASNS, ASPH, ATF4, AUTS2, BAG1, BASP1, BLVRB, BMP2,
BSG, C1QA, C1QB, C5AR1, CAVIN1, CCL18, CCL4, CCL8, CCN1, CCN2, CD163, CD55, CD59, CD70, CDKN1B, CEACAM5, CEACAM6, CEACAM7, CES1, CHD7, CLC, CLDN1, CLIC5, CLIP2, CLTC,
CLU, COL10A1, COL4A5, COLEC12, CRABP2, CRISP3, CRYBG1, CTNND1, CTSE, CXADR, CYP1B1, CYP4B1, DDX3Y, DGAT1, DHCR24, DHRS2, DRAM1, DSG3, DUSP1, EDNRA, EIF2AK3, EIF2S3, EIF3B, EPAS1, EPB41L4B,
EPHA2, EPHA3, EPS8L2, F3, FABP5, FCGR3B, FEZ1, FGB, FGG, FLNA, FOLR1, FOXO1, FUS, FXYD3, FZD7, G6PD, GABRE, GALC, GNA15, GNAS, GNE, GPATCH8, GPRC5A, GRB7, HBEGF,
HMOX1, HNRNPA0, ICAM1, ID1, ID3, IER5, IFIT2, IFITM1, IGF2BP3, IKZF1, IL1RN, IRS2, ITPR3, IVNS1ABP, JAG1, KAZN, KLF5, KRT15, KRT17, KRT19, KRT7, KRT81, LAMB3, LGR4, LHFPL2,
LPIN1, LXN, LY6E, MALL, MARCKS, MARCO, MCOLN1, MED1, MET, MKNK2, MSL1, MSL2, MXRA7, NBPF10, NCF2, NCOA2, NEBL, NFATC3, NFKB2, NLRP2, NOP56, NOTCH1, NR3C1, NXN, PARP6,
PCDH9, PDE8B, PDGFC, PDIA3, PDZD8, PER3, PERP, PGAP3, PIP4K2B, PLK2, PLXNA1, PLXNB2, POGZ, PPL, PRKD2, PTK6, PTP4A1, PTPN13, RAB11FIP1, RAB9A, RARRES1, REL, RHOF, RND3, RNF10,
RNF128, S100A14, S100A8, S100A9, S100P, SCD, SCGB1A1, SCUBE2, SDC4, SERTAD2, SFTPA2, SFTPB, SFTPC, SFTPD, SIGLEC1, SIK1, SIRT3, SLC11A1, SLC34A2, SLC35A3, SLC39A8, SLC3A2, SLC5A6, SLC6A14, SLPI,
SMAD3, SORBS3, SOWAHC, SOX11, SPINT1, SPOCK1, SPRR1B, SPRR3, ST6GALNAC2, STAB1, STATH, STK26, STXBP2, SYT1, TACSTD2, TCIM, TCN1, TENT5A, TGFB1, TGM2, THOC2, TM4SF1, TNFAIP2, TNPO3, TPD52,
TRIB3, TRIM29, TRIP10, TRIP6, TSPAN13, TSPAN4, TSPAN6, UBAP2, UPF3B, VWF, WASF2, WEE1, YBX3, YME1L1, ZFP36L1, ZFP36L2, ZNF185, ZNF264, ZNF750

Gene set: SA-1456751
